# estrogen_mouse_lungs from ovariectomized animals_GDS960_ligand:49

Organism: Mus musculus
Source: Enrichr library Ligand Perturbations from GEO
Set type: genes differentially expressed after treatment with a ligand
Resource: http://www.ncbi.nlm.nih.gov/geo/

Up-regulated or higher (203):
Susd6, Acat2, Actb, Ager, Anxa11, Ap1b1, Aplnr, Apoe, Aqp5, Asah1, Atp6v0e, BC023829, Bgn, Calr, Cavin2, Cbr2, Ccn2, Cfl1, Chmp1a, Clic3, Clu, Cmip, Cndp2, Col6a3, Cox14,
Cox7a2, Ctss, Cyba, Cyp2f2, Dag1, Ddx39b, Dennd5a, Dock9, Dstn, Dtx3, Ear12, Egr1, Ehd4, Eif3b, Eif3f, Eng, Ero1a, Errfi1, Fau, Fbxl20, Fth1, Gabarapl1, Gdi2, Glmp, Rps18-ps6,
Gm10268, Gm10335, Gm10709, Il11ra3, Gm13430, Rpl37rt, Gm16374, Gm16409, GM19974, Gm5805, Gm6402, Gm7536, Gm8225, Gng11, Gng5, Gpx1, Gpx3, H2-Ab1, H2bc4, H3f3a, Hint1, Hmgn2-ps1, Hnrnph1, Hsd17b11, Hsp90ab1,
Hspa5, Ifi30, Ifih1, Ifitm1, Jund, Klhl9, Krt18, Krt7, Larp4b, Lilrb4a, LOC100044627, LOC100048552, LOC100503055, LOC630855, Mbnl1, Mgp, Mrpl23, Nav2, Ndufa13, Ndufa2, Ndufa3, Ndufa7, Ndufv3, Nfe2l2, Niban2,
Npc2, Nr1d2, Ca2, Ear2, Pabpc1, Pakap, Pcbp2, Pdpn, Per1, Pkd2, Plac9, Pmp22, Prpf8, Ptprb, Rdx, Rnase4, Rnf181, Rpl10a, Rpl11, Rpl13a, Rpl17-ps10, Rpl17-ps9, Rpl21, Rpl23, Rpl23a,
Rpl26, Rpl27, Rpl27a, Rpl28, Rpl31-ps12, Rpl31-ps17, Rpl34, Rpl35, Rpl36, Rpl36a, Rpl38, Rpl39, Rpl4, Rpl41, Rpl6, Rpl7, Rplp1, Rplp2, Rps10, Rps11, Rps14, Rps15, Rps17, Rps2, Rps21,
Rps24, Rps26, Rps27a, Rps27rt, Rps28, Rps3, Rps3a1, Rps4x, Rps8, S100a10, S100a11, S100a6, S100a8, S100a9, Saraf, Scarb2, Scel, Scgb1a1, Selenof, Selenop, Selenow, Sem1, Serpinb6b, Sftpa1, Sftpb,
Sftpc, Sftpd, Slc10a6, Slpi, Smco4, Smpd2, Snrk, Sparc, St8sia4, Sumo2, Sun2, Tacc2, Tmem205, Tmem259, Tmsb4x, Tns1, Tpt1, Tspan9, Uba52, Ubr5, Uqcrh, Vamp8, Vmn1r44, Vps4b, Wfdc2,
Yipf5, Ywhaz, Chchd2l2

Down-regulated or lower (397):
Rab5if, 1200015M12Rik, 1200016E24RIK, Arln, Atp5mj, Smim10l1, 3930401B19Rik, Elapor1, Abcd3, Acaa1a, Acadm, Actc1, Actg1, Actn4, Adrb2, Aftph, Ajuba, Aldh1a1, Anxa1, Anxa3, Ap2b1, Ap2m1, Aplp2, App, Appl2,
Aqp1, Arglu1, Arhgdia, Arhgef12, Arl6ip5, Arpc2, Arpc3, Atp11a, Atp1a1, Atp1b1, Atp2a2, Atp2a3, Atp5f1a, Atp5f1b, Atp5mc3, Atp5pd, Atp6v0c, AU021092, B230219D22Rik, B2m, B4galt1, BC031181, BC094435, Bcam, Bsg,
C1s1, C3, C78339, Calcrl, Canx, Capns1, Caskin2, Cbx6, Ccnd1, Ccnd3, Cct6a, Cd36, Cd81, Cd93, Cd99, Cdc42, Cdh1, Cers2, Cggbp1, Chi3l1, Chmp4b, Chmp5, Cldn18, Cldn5, Clic4,
Clk1, Cnep1r1, Cnn2, Cnppd1, Col1a1, Col4a1, Col4a2, Copa, Cox6a1, Cr1l, Csde1, Csnk1a1, Cst3, Ctbp1, Ctla2a, Ctnnb1, Ctnnd1, Ctsl, Cxcl12, Cxcl15, Cxcl17, Rtl8a, Cyb5a, Cyb5r3, Cyfip1,
Cyp1a1, Cyp4b1, Cystm1, Cyth3, Dad1, Dapk1, Dctn2, Ddah2, Ddx17, Dennd2b, Dram1, Dusp6, Dynll1, E430024C06RIK, Ech1, Eef1a1, Eef2, Efhd2, Ehd2, Eif2s3x, Eif4a1, Eif4a2, Eif4g3, Eif4h, Eif5a,
Elovl5, Ep400, Epas1, Erdr1x, Erh, Ezr, Fermt2, Fgf1, Fkbp1a, Fmo2, Fn1, Fnta, Foxp1, Fus, Gabarap, Gapdh, Gas6, Gbp7, Glyr1, Gm10269, Gm11702, Ubb-ps, GM19420, GM19558, Gm2710,
Gm4076, Gm6788, Gm9790, Gnai2, Gsn, Gstm2, Gstp1, Gucy1a1, Gucy1b1, H2-Aa, H2-D1, H2-Eb1, H2-K1, H2-L, H2-Q6, H2-Q7, H2-T23, H3f3b, H6pd, Hax1, Hba-a1, Hbb-b1, Hectd1, Hes1, Higd2a,
Hipk3, Hmga1b, Hnrnpc, Hnrnpl, Hoxa5, Hp, Hp1bp3, Hsd11b1, Hyal2, Ier3, Ifi47, Ifitm2, Ifitm3, Igtp, Il18r1, Impdh1, Irf1, Iscu, Itga6, Itga8, Itm2b, Kctd10, Kctd11, Kdelr1, Kdm3a,
Kdr, Lamp1, Laptm4a, Ldha, Lgals1, LOC100503721, LOC100504952, Loxl1, Lpcat1, Lrrc58, Lsm7, Ltbp4, Ly6c1, Ly6a, M6pr, Magt1, Malat1, Manf, Map4k3, Marchf6, Matr3, Tmt1a, Tmt1a2, Methig1, Mfap4,
Mgat4b, Mlf2, Mprip, Msn, Mt2, Mta1, MARC2, Mxra8, Myh9, Myl6, Myl7, Mylip, Myo18a, Myzap, Napsa, Nckap1, Ndufs2, Neat1, Nek7, Nherf2, Nr2f2, Nsfl1c, Nucb1, Nudt21, Oat,
Oaz1, Oaz2, Osbpl2, Oxt, P4hb, Pcbp1, Pcdhga10, Pcnp, Pdia3, Pecam1, Pgk1, Pgrmc1, Picalm, Plekha1, Pllp, Plpp1, Plpp3, Pltp, Podxl, Poldip3, Pomgnt1, Postn, Ppia, Ppid, Ppp2r5a,
Prdx6, Prkar1a, Prnp, Prrc2a, Psap, Psenen, Ptges3, Ptma, Ptms, Rab18, Rab6a, Rac1, Ramp2, Ran, Rap1a, Rap1b, Rasal2, Rbck1, Rbms1, Rbx1, Rere, Retnla, Rhoa, Rnf11, Robo4,
Rpl14-ps1, Rpl3, Rpl35a, Rpl7a, Rpl8, Rps23, Rps5, Rps6-ps2, Rraga, S100a16, S1pr1, Scand1, Scd2, Scgb3a1, Scgb3a2, Sdc4, Sec23b, Selenbp1, Selenok, Selenot, Septin2, Serpina3n, Sesn3, Set, Sf1,
Sf3a2, Slc25a3, Slc25a45, Slc34a2, Smad6, Snap47, Snrnp27, Snx3, Sorbs3, Sox7, Sp3, Sptbn1, Srgn, Srsf5, Ssna1, Ssr3, Stard7, Stk25, Tceal8, Tceal9, Tcf21, Tcl1b3, Tcn2, Tcp1, Tek,
Tgfb1i1, Tgtp1, Timp3, Tjp1, Tm9sf2, Tma7, Tmbim4, Tmbim6, Tmcc2, Tmed9, Tmem100, Tmem165, Tmem50b, Tmx1, Tpm4, Trib2, Trim33, Triobp, Tspan13, Tspan7, Tuba1a, Tuba1b, Txnip, Uba1, Ube2d3,
Ucp2, Uqcrb, Usp10, Usp5, Vdac2, Vegfa, Wdr1, Wdr45b, Wnk1, Xdh, Xist, Yap1, Ywhae, Ywhag, Ywhah, Ywhaq, Zbtb16, Zdhhc6, Zdhhc8, Zfp36l1, Zfr, Zranb2

Study: GDS960
